# NRK

Organism: Homo sapiens
Source: Harmonizome dataset LINCS L1000 CMAP CRISPR Knockout Consensus Signatures
Set type: gene perturbation
Association: gene-gene associations by differential expression of gene A following perturbation of gene B
Measurement: gene expression by L1000 assay

Nik related kinase. The mouse ortholog of this gene encodes a protein kinase required for JNK activation. The encoded protein may be involved in the induction of actin polymerization in late embryogenesis.[provided by RefSeq, Jun 2010] (NCBI Entrez Gene Database, 203447)

Increased expression (248):
PCNA, OLFM4, IGFBP5, JCHAIN, MGP, CASP10, S100A9, NUSAP1, CCP110, TMT1A, CEACAM6, HOPX, C1R, PLA2G2A, CPA3, LEF1, PRKAR2B, PCLAF, S100A8, S100A12, LYZ, CENPU, DUOX2, IFITM1, DEFA4,
RARRES1, LCN2, TFF1, PDZK1IP1, SCD, C7, FBLN1, PLAAT4, CPVL, GZMA, PI3, CRISP3, CEACAM5, LGALS13, HMGCS1, TYMS, CYBB, KIF20A, SFRP1, VDAC1, FGFR3, CXCL14, RASGRP1, CILP, CFD,
HELLS, CALD1, CRNN, HOXC6, SRPK1, KLRB1, PITX1, IL7R, ADCY9, PTPN13, RRM2, CSGALNACT1, SORD, TNFSF13B, CDA, PLN, LMNB1, CXCL12, TRIB2, CENPE, CADPS2, TENT5C, NELL2, ZBTB18, TARP,
FHL1, TBX3, NR2F2, BASP1, HMGB1, REG1B, GREM1, OIP5, P2RX5, MFAP4, GZMK, CTSW, NHERF1, COL6A2, POLE2, RGS5, FCN1, MCM6, CLC, FIS1, CITED2, ADGRG6, AFF1, AGR2, CHST12,
CYP51A1, KIF11, TFAP2C, ITGAE, CTSK, TXNDC9, SLC7A8, CXCL9, CDKN1B, DMBT1, PRDX2, MTCL1, SIRT3, BEX1, PIM2, KCTD3, BICC1, ANXA6, CD38, PTCH1, PBX1, SLC25A37, GSTM3, CEACAM7, REG1A,
SAP30, FBXW2, HMGB2, DNMT3B, GPX3, SPINK5, COL6A1, TMPRSS11E, RAD23B, ANGPTL2, SERPINE2, CCL19, PLBD1, PTP4A2, NUP50, WFDC1, DHFR, FCGR3B, CROCCP2, INPP4A, STOM, SLC37A4, RNF144A, TMPRSS11D, COLEC12,
KCND3, OAS3, SPARCL1, TNC, SC5D, GAL, KIF23, TPD52, LST1, DLGAP5, CHPT1, MZB1, CASP1, SLC24A3, UBE2C, NANOG, TBC1D9, DPYSL3, RHCG, PGD, HPRT1, SKP2, DUSP5, ENPP1, STON1,
IVL, TNKS2, COBLL1, TYROBP, RFC5, DHCR24, RACGAP1, LXN, UGP2, NPTX1, CBR3, POU2AF1, FOXF1, NR2F1, SPINK2, HAUS2, CTSG, PRC1, ZNF721, STAT1, GSPT2, IL18, SNTB2, MAFB, PTTG1,
THBS4, MAN1C1, PLK1, LTA4H, SETD6, IL13RA2, NCAPG2, RFX5, PUS7, CD163, XIC, ADCY1, CCN5, FANCI, ZZEF1, ASPM, RAP2B, ADARB1, ESPL1, DDR2, MSANTD2, SPRR3, CBX7, KIF15, CEP43,
ATP10B, CDC7, LONP2, KIF18B, CHN2, CD177, TMEM45A, PDIA3, MCOLN1, MYBL1, LCMT2, ALOX12, NUP43, CRLF3, G0S2, TADA2A, MALL, OLFM1, TPSAB1, NFIB, PRSS3, CLCA4, KAT2B

Decreased expression (250):
SCGB2A1 HSPA1A FOLR1 PRAME RPS4Y1 POSTN RGCC EMX2 PUF60 GABRP PLEKHB1 MUC16 PODXL IFI27 KRT14 RELB MEF2C ABCG1 EFNA1 DSP LAMB3 CCL20 MSLN MNAT1 MVP
PPP1R15A SOX17 FAM107A ITGB4 KRT7 ALCAM BIK SST AGT P4HA2 MYBPC1 TNNC1 HEY1 CXCL5 MSX1 CD34 ANO1 RBM42 UBE2S F2RL1 EGR1 CDKN1A HPGD KRT23 ODC1
GSTA1 BAD LAMC2 WFDC2 ELF5 AKR1C2 FGF9 TNFRSF10B HOMER1 OXTR CYP4B1 TCTA HSPB1 IER5 SCGB1D2 EXT1 FTH1 PENK INHBA STC2 ETNK1 RELA TGFBI OLFML2A EYA2
ITGA6 ZNF395 HSPA2 CALB1 CX3CR1 GARS1 SCGB1A1 RNH1 FGFR1 TPPP3 EGR3 TAC1 AZGP1 ACOT9 GOLT1B CX3CL1 DIPK1A ID3 CD59 CLIC5 UBE2E3 MPPED2 YBX3 S100A2 STX4
RPS6KA3 VLDLR TRIB3 LIMK2 COPA PPP1R14B VGLL4 DUSP2 MEF2A JUP SPATS2L BCAT1 HAT1 SYNGR2 APBB1IP TSEN34 PLXNA1 PADI2 CEBPG DDX3Y TBCB IL1A CD9 ATF4 EDN1
CYB5R2 HIPK3 HMOX1 MYO1B JMJD6 AGO3 SIK1 HAL JUNB FXYD3 MAMLD1 ANPEP RRAS2 INAVA TJP2 ITGA5 NR4A3 DNAJB2 PAWR PLLP PAM MOB4 CAVIN3 LTBR MAGED2
PTPRE PLPP2 DLK1 CREB3L1 NPR3 PTHLH LIF AIP DCUN1D4 KLHL24 EIF1AY ASRGL1 SLC7A11 GNAS HSPA6 CFAP20 DOK5 ATP2B1 FADS3 PSEN1 PRSS21 NFKBIA GNA13 YIF1A BTG3
ABCA6 TSC22D1 DMD CALML5 GSK3B DRC9 GAB2 NT5E RFTN1 CXCL8 MYH9 GPX7 TANK C3 ALDH3B2 FSCN1 MEX3C GPI RAB11FIP1 PSMB8 FABP5 GRHPR VPS51 CAPN6 ADAMTS5
PRMT1 AHNAK2 CHRNA1 BTBD3 HEXA PEA15 LAMP3 UFC1 CD200 IGFBP2 SP100 NRCAM MAGEA3 CYTH2 SLC25A6 SF3B2 TNFSF10 BAALC SNTB1 PLAUR MDK CYFIP1 CA2 MMP19 CD1E
COX4I1 TNNT1 CREG1 KRT5 CHERP RNF7 SDC4 CREB3 FNDC3B TAGLN2 FOSL2 GDPD5 SLC34A2 FOXG1 APEX1 BAX AKR1C1 ME2 NEK7 ISG20 INHBB NQO1 KRT17 KLC1 MMP10

Link: https://ncbi.nlm.nih.gov/gene/203447
